Set: LY-2090314
Species: Homo sapiens
Database: Enrichr library LINCS L1000 Chem Pert Consensus Sigs
Set type: genes differentially expressed after treatment with a drug or compound
Resource: https://maayanlab.cloud/sigcom-lincs/#/Download

Up-regulated or higher (243):
PUS1 SHMT2 OLFM1 DDX10 RRP1B AGT PTPRD RUNX1T1 GPI ATF5 RBP1 DHRS11 ADGRA3 SLC25A32 IGF1 SLC30A1 ARL4C AUTS2 KAZN JPT1 MRPS30 RAD23B GRB10 NPM1 CCNB1IP1
NEU1 RRAGD TFRC GALE PSAT1 CLU PUS7 GGCT DPP4 FAM222B SLC1A4 FKBP14 EIF3B CYCS EIF3M SERPINF1 EMX2 ARMCX3 ODC1 CFI EEF1D WDR12 MSX1 BHLHE41 CCDC86
NDUFAF4 CDK4 SORD CTSK RNASEH1 SPTAN1 CHI3L1 CXCL13 IL32 LAMP5 FLAD1 PSPH TIMM13 BHLHE40 OXA1L PROSER1 CYTIP ZNF195 KIF3B LAPTM4B MEX3D DDX21 TRIB3 AIMP2 SLC47A1
PRKDC SLC5A6 STOML2 CXADR LRPPRC YWHAB NDC1 ASS1 ADGRL2 CTNNA2 LRRN3 ZNF593 ALDH1A1 PDE4DIP SLC7A5 PRMT1 IPO5 ASNS MAB21L1 SCG5 ZMAT3 PMAIP1 PUM3 HTR2B MRPL15
FAT1 AMDHD2 CLIC5 KHDRBS3 CHKA CD320 SHLD2 CXCL14 FAS SIAH2 TNPO3 IL13RA2 HSPA9 PCK2 NME1 POLR1E SLC19A2 PRPF19 AHCY PEBP1 ATMIN ENPP2 SLC7A1 CADM1 EREG
PAK1IP1 UTP14A RCHY1 IL1RN FABP5 ZKSCAN1 RUFY3 PDZK1 BCAT1 MAB21L2 ATF3 NLRP2 MARCKSL1 EDRF1 NPM3 GAP43 RBM34 CLTA UPF3A PDCD11 VAT1 ESR1 ATIC MSLN AGL
SERPINA1 EML4 CDK5R1 SLC25A13 MXRA5 APEX1 TDO2 STX3 E2F5 BUD23 IMPA1 XPOT VLDLR QDPR SLC16A1 ANKRD10 MAPKAPK5 SQSTM1 MREG RBM3 RMND1 PABPC4 LMO4 PHGDH ZBED2
ERAP2 PLPPR4 FAH SLCO1B3 SERINC5 GPR183 SMYD2 SLC3A2 ALG8 CHCHD3 GDF15 DACH1 TRAK2 BMP4 ARHGEF3 ZNF3 DNAJC7 ZNF426 RABGGTB GTF2IRD1 SOX9 HSPH1 GJA1 ARPC5L CAD
QPRT SCYL3 PRPH NOC3L TIMM9 ENTPD1 EGR2 SPATS2L PDE1A DNAJA3 PNO1 PLTP TMCC1 CCT3 NRCAM COL14A1 CHAC1 MRTO4 TOMM34 RPS5 ZDHHC4 GUCY1A1 LUM NOP16 MRPS2
SOX4 SET SLC7A11 RXYLT1 ACP5 GNPDA1 MUC16 GPNMB ALG5 LAP3 CBS STMN2 LGALS3 NOP56 PPID PRDX2 SCG2 IFRD1

Down-regulated or lower (245):
ACSL3, ADGRG6, ADIPOR2, ADRB2, AGR2, AKT3, ALDH1A3, ALOX15B, AMIGO2, ANXA1, APOBEC3B, APOD, AQP3, ARHGAP29, ASPM, AUH, AXL, AZGP1, BAG3, BBX, BCAS1, BNIP3L, BTG1, CALCOCO1, CALML3,
CAV1, CAV2, CBR3, CCDC28A, CCL5, CCN2, CCND3, CCNG2, CD55, CD59, CD9, CDH19, CDKN1B, CEACAM5, CEACAM6, CEACAM7, CFD, CHIC2, CHRDL1, CITED2, CLDN5, CLEC2B, CLTB, CNIH4, COCH,
CPT1A, CREBL2, CRYBG1, CSGALNACT1, CSRP1, CX3CR1, CYB5A, DEGS1, DEPP1, DGKA, DNAJB4, DPYSL2, DUSP1, DUSP4, DUSP6, EAPP, ECHDC3, EFEMP1, EFNA1, EIF5A, EMP1, EMP2, ERBB2, FABP4, FADS3,
FAM114A1, FBN2, FCGBP, FN1, FOXO4, FST, FSTL1, FXYD3, FZD2, GABARAPL1, GADD45B, GAS1, GAS7, GNG11, GPRC5A, GPX3, GRK5, GSTA1, HBP1, HECA, HMG20B, HMGCS1, HOPX, HPGD, HSD17B2,
HSPA1A, IDI1, IER5, IFI16, IFI6, IFIT1, IFITM2, IFITM3, IGF1R, IGFBP3, IL7R, INHBA, IRS2, ISG20, ITGA3, ITGA5, JADE2, JUP, KCNS3, KDELR3, KIF14, KLF2, KLHDC2, KRT14, KRT15,
KRT5, KYNU, LAPTM5, LAT2, LOXL2, LPAR1, LRP10, LXN, LYPD3, MAOA, MBNL2, MGLL, MINK1, MMP9, MMUT, MOK, MT1E, MT1F, MT1G, MT1H, MT1HL1, MT1M, MT1X, MT2A, MYBL1,
MYC, MYOF, NBR1, NDC80, NDRG1, NEDD9, NRGN, NT5E, ORAI3, OXTR, P3H2, PAPSS2, PBXIP1, PDCD4, PERP, PHF1, PIEZO1, PIK3IP1, PINK1, PIP, PLAC8, PLAT, PLLP, PLOD2, PLSCR4,
PNPLA2, PNRC1, POLD4, PON3, PPARG, PPP1R1A, PPP3CA, PRKAR2B, PRKCA, PTX3, QSOX1, RAB40B, RGS2, RIN2, RPS4Y1, RRAS, S100A8, S100A9, S100P, SCGB1A1, SCGB2A2, SCNN1A, SCPEP1, SERPINA3, SERPINB2,
SGK1, SH3BGRL, SLC1A1, SLC2A10, SMAD3, SORBS3, SOX10, SP110, SPARC, SPP1, SQOR, SRGN, STC1, STMN1, SUN2, SYNM, TARP, TBC1D8, TCF15, TFF1, TFF3, TFPI, THBS1, TIMP3, TMEM45A,
TMEM50A, TMEM59, TMSB15A, TNFRSF1A, TNFSF10, TNNT1, TP63, TPM1, TPM2, TRIOBP, TSPAN13, TUBA1A, TXNIP, TXNRD1, UAP1, UCHL1, WDTC1, YBX3, YPEL5, ZBTB16
